# GSE213588 8 V 11 TRAMETINIB HUMAN

Organism: Homo sapiens
Source: Enrichr library RummaGEO DrugPerturbations 2025
Set type: genes differentially expressed after treatment with a drug or compound
Resource: https://rummageo.com/

Up-regulated or higher (938):
A2M, ABCA3, ABCC2, ABCC5, ABHD17B, ABHD4, ABI1, ABLIM3, ABR, ACACB, ACAD10, ACAN, ACOT11, ACOT8, ACP5, ACSS2, ACTA2, ACTG2, ADAM19, ADAMTS2, ADAMTS7, ADARB1, ADGRA2, ADGRL1, ADIPOR2,
ADSS1, AEBP1, AFF3, AHCYL2, AIF1L, ALDH1A1, ALDH1A3, ALDH1L2, ALDH2, ALDH5A1, ALDH6A1, AMOT, AMOTL2, ANGPTL7, ANK2, ANKRA2, ANKRD30B, ANKRD44, ANKS1A, ANO2, ANPEP, APOBEC3G, APOD, APOE, ARHGAP31,
ARHGAP39, ARHGEF3, ARHGEF6, ARL10, ARMC9, ARMCX2, ARMCX4, ARMCX6, ARMH4, ARRDC3, ARRDC4, ARSD, ARSI, AS3MT, ASAP1, ASB11, ASB9, ASMTL, ASPA, ASRGL1, ATG14, ATG2B, ATOSA, ATP2B4, ATP7A,
ATP8B2, B3GALT4, B4GALNT3, B4GAT1, B9D1, BACC1, BAHCC1, BAIAP2L1, BBC3, BBS1, BBS2, BBS4, BCAN, BCAS3, BCKDHA, BCL2A1, BCL2L11, BCR, BEX4, BFSP1, BHLHE22, BHLHE41, BLCAP, BMF, BMP7,
BORCS5, BPHL, BRD8, BSDC1, BTBD9, BTG2, C11orf71, C12orf57, C14orf132, C16orf86, C17orf107, C19orf12, C1orf21, C1orf50, C1QTNF6, C1R, C1S, C21orf91, C2CD2, C2orf72, CABLES1, CACNA1H, CALY, CAND2, CARD8,
CBFA2T2, CBX7, CCDC144A, CCDC149, CCDC171, CCDC8, CCHCR1, CCN5, CCS, CD22, CD44, CD74, CD99, CDC42BPG, CDC42EP4, CDH15, CDH19, CDHR1, CDPF1, CEACAM1, CECR2, CELSR1, CEMIP, CERS4, CERT1,
CFAP61, CFLAR, CGGBP1, CHADL, CHCHD6, CHD3, CHD6, CHSY3, CIRBP, CITED1, CLCN4, CLEC11A, CLIP3, CLU, CMBL, CNTNAP3, COL14A1, COL15A1, COL1A2, COL5A1, COL6A1, COL6A2, COL9A2, COL9A3, COLEC11,
COMT, COPS7A, COPZ2, COQ8A, CORIN, CORO2B, CPM, CPNE1, CPT2, CPXM1, CPXM2, CRABP1, CRACD, CRB1, CREBRF, CRYAB, CRYL1, CSF1, CST1, CTDSP2, CTHRC1, CTNNBIP1, CTSA, CTSF, CTSK,
CTSO, CUBN, CUL7, CXXC5, CYGB, CYP24A1, CYP27A1, CYP2U1, CYTL1, DACT1, DACT3, DAPK1, DCHS1, DCP1B, DCT, DDR1, DDX17, DDX60L, DERA, DHRS3, DIPK1C, DKK3, DLGAP4, DLL3, DMD,
DMKN, DMXL1, DNAAF9, DNAJA4, DNAJC4, DNASE2B, DNMT3A, DPYSL4, DSCAM, DSTYK, DTX3, DTX4, EDA2R, EDNRB, EEF1A2, EFEMP2, EFHD1, EFNB3, EGLN3, EHHADH, EIF3C, ELFN1, EML2, ENC1, ENTREP1,
EOMES, EPAS1, EPB41, EPB41L1, EPDR1, EPHB4, EPHX2, EPS15, EPS8, ERC1, ERCC6L2, ERMAP, ETNK2, EVA1A, EVI5L, EXOC6B, F8, FABP3, FAHD2B, FAM114A2, FAM117A, FAM174B, FAM228B, FAM53C, FASN,
FAXDC2, FBLIM1, FBLN1, FBLN2, FBN1, FBXL2, FBXO17, FBXO2, FBXO6, FBXW4, FCGRT, FDFT1, FGF1, FGFR1OP2, FGFR3, FGGY, FKBP10, FKBP11, FLNC, FLRT1, FMNL2, FMOD, FN1, FNIP2, FOXD3,
FRMD4B, FSCN1, FSTL1, FXYD6-FXYD2, FZR1, GABARAPL1, GALNT3, GAMT, GAREM2, GARNL3, GARRE1, GATA4, GATD3, GDPD5, GEMIN8, GIPC3, GLB1, GLB1L, GLI2, GLIPR2, GLMN, GLUL, GM2A, GMPR, GNAS,
GNG7, GOLGB1, GPC4, GPHRA, GPNMB, GPR143, GPRASP2, GPRC5B, GRAMD2B, GREB1, GRHPR, GSC, GSTA4, GSTM1, GSTP1, GTF2IRD2B, GTF3C1, GYG2, H1-0, H1-2, H2AC19, H2AC25, H2AC6, H2AJ, H2BC12,
H2BC21, H2BC4, H2BC5, H4C15, H6PD, HABP4, HAS2, HBP1, HDAC5, HERC5, HEXA, HLA-DMA, HLA-DMB, HLA-DQB2, HLA-DRA, HLA-DRB4, HLA-F, HMBOX1, HMGCL, HOGA1, HOMER2, HOXB13, HOXB2, HOXB4, HOXB6,
HOXB7, HOXB8, HOXD1, HPGD, HRH2, HSD17B14, HSPA12A, HSPA2, HTRA1, ICOSLG, ID2, IFT172, IGFBP2, IGFBP4, IL17D, ING4, INPP5B, INSC, INSYN1, INSYN2B, INTS6L, IP6K3, IPO8, IQSEC1, IRF4,
IRF8, ITGA9, ITPKB, JADE2, JAK1, JARID2, JMY, JPH1, JRK, JUP, KALRN, KANK1, KATNIP, KCNE4, KCNJ12, KCNJ13, KCNN1, KDM2A, KDM3B, KDM4A, KDM5A, KDM5B, KDR, KIAA0513, KIAA1614,
KIAA1755, KIF1A, KIF26A, KIF26B, KIZ, KLC4, KLLN, KRABD3, KREMEN1, KRTAP19-1, LAMC3, LARP6, LAYN, LCNL1, LCTL, LDB3, LGALS3, LGI3, LIMD1, LIMK2, LIMS2, LINGO1, LMF1, LNP1, LNX1,
LOC102724560, LONP2, LONRF1, LOXL2, LOXL4, LPAR1, LPAR3, LPCAT3, LPIN1, LRP3, LRRC15, LRRC37A2, LRRC39, LRRC7, LRRN1, LSAMP, LURAP1, LYRM9, LYSMD4, LYST, LZTS1, MACROH2A2, MAF, MAGED1, MAGED2,
MAP1LC3A, MAP3K13, MAP7D2, MAPK8IP2, MARF1, MAST4, MATN2, MATN4, MCAM, MCC, MCCC1, MCM3AP, MDK, MDM2, MEF2C, MEIS1, METAP1, MEX3B, MFGE8, MGAT5, MGP, MIA, MICU3, MINDY1, MLANA,
MMAB, MMP15, MMP28, MOGAT3, MOK, MOSPD2, MPRIP, MPZ, MRPL44, MSN, MSRB2, MSX2, MT1E, MT1F, MTHFR, MTSS1, MTSS2, MXD4, MYH10, MYH14, MYL9, MYLIP, MYO10, MYO18A, MYO1D,
MYO1E, MYOC, MYOZ1, N4BP2L1, NANOS1, NATD1, NAV1, NBPF26, NBPF6, NCAM2, NCCRP1, NCKAP5, NDUFV1, NECAB2, NEK9, NEO1, NFASC, NFATC2, NFATC4, NIBAN1, NICN1, NIPAL2, NKX2-4, NLRX1, NMNAT1,
NOG, NPTXR, NRCAM, NRG2, NRG3, NSG1, NYNRIN, NYX, OBSL1, OGDHL, OGT, OPLAH, OPRL1, OR1D2, OR1E1, OR2M3, OR3A2, OSBPL2, OSBPL9, OSER1, OTUD1, P2RX7, P3H2, P3H3, PACS1,
PADI2, PAPSS1, PAQR8, PAX3, PBXIP1, PCDH1, PCDH7, PCDHGA12, PCDHGC3, PCMTD2, PCSK1N, PCSK6, PDE11A, PDE3B, PDE4DIP, PDGFB, PDZD2, PDZRN3, PEAK1, PEDS1, PELI3, PEX11A, PEX5, PEX6, PFKFB2,
PHACTR1, PHF20, PI4KB, PIGU, PIK3AP1, PIK3IP1, PIK3R3, PINK1, PIR, PKDCC, PKNOX2, PLA1A, PLBD1, PLCD1, PLCG1, PLD3, PLEKHA6, PLP1, PLTP, PLXNA2, PLXNB1, PLXNB2, PNKD, PNMA8A, PNRC1,
POLD4, PPARA, PPFIBP1, PPM1K, PPM1M, PPP1R21, PRAME, PRDM7, PRELP, PREX1, PRICKLE1, PRICKLE2, PRKD2, PRKX, PRMT2, PROC, PRR5-ARHGAP8, PRSS33, PTEN, PTH1R, PTK2B, PTK7, PTP4A3, PTPRJ, PTPRM,
PTPRU, PTTG1IP, PXDN, PXMP2, PXMP4, PYCARD, QPRT, RAB26, RAB38, RAB3D, RAB40B, RANBP10, RANBP17, RAP1GAP, RASGEF1A, RASGRP3, RBM4, REEP6, RENBP, REPS2, RFTN2, RGS1, RGS20, RGS3, RHOBTB3,
RHOD, RIMKLB, RING1, RNASE1, RNF122, RNF144A, ROPN1B, RRBP1, RTL5, RTN2, RTN4RL1, RTP4, RUSF1, RXRB, S100A1, S100A4, S100B, SALL2, SAP30L, SATB1, SCARA3, SCARF2, SCD, SCIN, SCN4B,
SCPEP1, SCRG1, SCRN1, SCRN2, SCUBE2, SCUBE3, SDC4, SEC14L1, SELENBP1, SEMA3C, SEMA6A, SEMA6D, SEMA7A, SEPTIN3, SEPTIN5, SEPTIN8, SERPINB9, SERPINF1, SESN1, SESN2, SESN3, SEZ6L2, SFRP1, SFTPC, SGCD,
SGK3, SH3BP4, SH3PXD2A, SHF, SIDT2, SIK2, SIRPA, SIRT5, SLC12A7, SLC16A2, SLC16A4, SLC16A5, SLC18B1, SLC22A17, SLC23A1, SLC24A1, SLC25A23, SLC25A37, SLC29A2, SLC2A10, SLC35E2B, SLC38A1, SLC44A2, SLC7A8, SLPI,
SMAD3, SMAD6, SMIM29, SMOX, SNAI2, SNCB, SNX1, SORCS1, SOX13, SOX4, SOX5, SOX9, SPACA9, SPARC, SPATA18, SPATA22, SPON2, SPSB1, SPTBN1, SPTBN2, SRGAP2, SRRM3, SSH3, SSX1, ST20-MTHFS,
ST6GAL1, ST6GALNAC2, STAG3, STAT5A, STING1, STK32A, STON1, STS, STXBP6, SULF2, SULT1A1, SUSD5, SYCE1, SYK, SYNE2, SYNGR1, SYNM, SYNPO, SYNPR, TAF7L, TAGLN, TAPBP, TARS3, TBC1D2B, TBC1D5,
TBX18, TBX3, TC2N, TCEA3, TDRD7, TECPR2, TESK2, TFAP2A, TFAP2E, TGFBR2, THEM4, THNSL2, THSD4, TINCR, TIRAP, TJP2, TLCD2, TLX3, TM2D3, TM7SF3, TM9SF4, TMCC2, TMEM117, TMEM134, TMEM140,
TMEM150C, TMEM215, TMEM255A, TMEM42, TMEM59, TMEM59L, TMEM63C, TMEM86A, TMEM8B, TMOD1, TMTC1, TNS1, TNS3, TOM1L2, TP53INP1, TP53INP2, TPM2, TRAPPC11, TRAPPC6A, TRAPPC9, TRIM63, TRMT9B, TRO, TRPC4AP, TRPM1,
TRPM8, TRPV2, TSNARE1, TSPAN10, TSPAN31, TSPAN7, TSPAN9, TSPYL5, TTC12, TTC3, TUBB2B, TUBB4A, TUFT1, TULP3, TYR, TYW2, UACA, UBFD1, UBR5, ULK2, UNC5C, UQCC1, USP40, USP51, VAMP5,
VAMP8, VANGL2, VPS11, WDFY1, WDR11, WDR45, WDR91, WFDC1, WIPF3, WNK1, WNK3, WNK4, WWC3, WWOX, XG, XPC, XYLT1, YBEY, YIF1A, YPEL1, YPEL3, YTHDF3, ZBED1, ZBED8, ZBTB10,
ZBTB46, ZCWPW1, ZDHHC7, ZER1, ZFAND5, ZFP36L1, ZFP90, ZKSCAN1, ZNF106, ZNF141, ZNF251, ZNF274, ZNF280A, ZNF302, ZNF354C, ZNF362, ZNF367, ZNF384, ZNF423, ZNF429, ZNF469, ZNF512, ZNF517, ZNF518A, ZNF532,
ZNF554, ZNF558, ZNF595, ZNF606, ZNF608, ZNF618, ZNF671, ZNF704, ZNF717, ZNF827, ZNF853, ZSCAN18, ZSWIM3

Down-regulated or lower (952):
ABCC4, ABCE1, ABRACL, ACTN1, ADAMTS1, ADCY1, ADCY7, ADCY8, ADGRE5, ADGRG6, ADO, ADORA2B, AHCYL1, AHNAK2, AHR, AHRR, AHSA1, AIFM2, AK4, AKT1, ALKBH2, ALYREF, ANAPC1, ANAPC15, ANAPC7,
ANGPTL2, ANKLE2, ANLN, APBB1, APOLD1, ARFGEF3, ARHGAP11A, ARHGAP18, ARHGAP19, ARHGDIA, ARHGEF2, ARHGEF39, ARPC5L, ARRB2, ARSG, ASF1B, ATAD2, ATAD3A, ATG101, ATP2A2, AURKA, AURKB, AVPI1, AXL, B3GAT1,
BAMBI, BANF1, BARD1, BCL2, BCL2L12, BCL7A, BHLHE40, BICC1, BIN3, BIRC5, BLM, BLTP2, BMS1, BNIP3, BRCA1, BRCA2, BRI3BP, BRIP1, BRIX1, BTN2A2, BUB1, BUB1B, BUD23, C18orf54, C1QBP,
C2CD3, CACNA1E, CACNA2D1, CAMSAP1, CANT1, CAPN15, CARS2, CAVIN1, CAVIN3, CAVIN4, CBX2, CCDC85B, CCN3, CCNA2, CCNB1, CCNB2, CCND1, CCNF, CCT2, CCT5, CD151, CD55, CD63, CD68, CDC20,
CDC25A, CDC37, CDC45, CDC6, CDC7, CDCA2, CDCA3, CDCA4, CDCA5, CDCA7, CDCA7L, CDCA8, CDH2, CDK1, CDK11A, CDK11B, CDK16, CDK2, CDK5RAP2, CDKN2D, CDKN3, CDR2L, CDT1, CEBPB, CENPA,
CENPE, CENPF, CENPI, CENPK, CENPM, CENPO, CENPX, CEP128, CEP135, CEP55, CEP85, CES1, CGAS, CHAF1A, CHAF1B, CHAMP1, CHD1L, CHEK1, CHL1, CHN1, CHPT1, CHRNA5, CHURC1-FNTB, CKAP2L, CKAP5,
CKS1B, CLPB, CLPTM1L, CLSPN, CNKSR2, CNOT12, COA4, COL12A1, COPRS, CORO1C, CPNE2, CPNE7, CREB5, CREM, CSE1L, CSGALNACT2, CSRP1, CTAG2, CTNND2, CTSB, CTTN, CYB5R2, CYB5R4, CYFIP2, CYP1B1,
DAB2, DAGLB, DCBLD2, DCK, DCLRE1B, DCLRE1C, DDRGK1, DDX23, DDX39A, DDX54, DDX56, DEPDC1, DEPDC1B, DEPDC7, DHDDS, DHFR, DHTKD1, DHX30, DHX33, DHX34, DHX37, DIAPH3, DKC1, DKK1, DNAJC9,
DNER, DNMT1, DOCK5, DOLPP1, DONSON, DPYSL3, DRAP1, DROSHA, DSCC1, DSG2, DTL, DTYMK, DUSP14, DUSP4, DUSP5, DUSP6, DUT, DVL1, DYNC2I2, DZIP1, E2F1, E2F2, E2F7, E2F8, EBPL,
ECM1, ECT2, EEPD1, EGR3, EHD2, EIF3B, EIF4A1, EIF4G1, EIF5AL1, ELF4, ELOVL6, EMB, EMC1, EME1, EMSY, EN1, EN2, ENG, ENO1, ENO2, ENTHD1, EPB41L2, ERCC6L, ERLIN1, ERP29,
ESPL1, ETF1, ETV1, ETV4, ETV5, EXO1, EXOSC10, EXOSC2, EXOSC6, EXOSC8, EZH2, EZR, FAAP100, FAM107B, FAM111A, FAM111B, FAM20C, FANCA, FANCB, FANCD2, FANCI, FBH1, FBXL7, FBXO5, FCMR,
FEN1, FGFR1, FGFRL1, FHOD1, FIGNL1, FLRT2, FMNL3, FOS, FOSL1, FOXO1, FRMD4A, FRMD5, FRRS1, FTSJ3, FUCA2, FXYD3, FZD7, GABRA5, GABRB3, GALNT2, GAS2L1, GASK1B, GCN1, GEMIN4, GGCT,
GINS1, GINS2, GINS4, GJB1, GLYCTK, GMNN, GMPPB, GNG11, GNG5, GNL3, GNPDA1, GOLGA3, GOLGA7B, GPAT3, GPATCH4, GPN3, GPR180, GPRC5A, GRB2, GRWD1, GTF3A, GTPBP4, GTSE1, H2AX, H2AZ1,
H3-3B, H3-7, HASPIN, HAUS7, HAUS8, HCFC1, HDAC4, HDGF, HELLS, HIF1A, HIRIP3, HJURP, HMGA1, HMGA2, HMGXB4, HMOX1, HNRNPAB, HNRNPF, HNRNPL, HOMER1, HOOK2, HPRT1, HRAS, HRNR, HROB,
HSD3B7, HSPA1B, HSPA5, HSPD1, HSPH1, HYPK, ICMT, IER3, IFI27, IFRD2, IGF2BP2, IGF2R, ILF3, IMP4, IMPDH1, IMPDH2, INCENP, INPP5F, IQCE, IQGAP3, IRAK1, IRX2, ISG20, ITGA3, ITGA4,
ITGA5, ITGA6, ITGA7, ITGB8, ITM2A, ITPR3, ITPRIP, JAG1, JMJD6, JPT1, JPT2, KATNBL1, KCNH8, KIAA1549L, KIF11, KIF14, KIF15, KIF18A, KIF18B, KIF1C, KIF20B, KIF22, KIF23, KIF2C, KIFBP,
KIFC1, KITLG, KLF6, KLHL18, KMT5A, KNL1, KNSTRN, KNTC1, KPNA2, KYNU, L1CAM, LACC1, LACTB, LAMA1, LAMB1, LARP4B, LBR, LDHA, LDLRAD3, LEF1, LETM1, LFNG, LGALS3BP, LHFPL6, LIMK1,
LIN9, LLGL2, LMNB1, LMNB2, LONRF3, LPL, LPXN, LRIG1, LRP8, LRRC59, LRRC8D, LSM4, LTV1, LY6K, LYAR, MAD2L1, MAFF, MAFK, MANF, MAP2K3, MAP3K4, MAP4, MAPKAPK3, MASTL, MCM10,
MCM3, MCM4, MCM5, MCM6, MCM7, MCM8, MCMBP, MECOM, MELK, MELTF, MERTK, MEST, METTL23, MFSD2A, MFSD6, MGAT5B, MGLL, MIF4GD, MIS18A, MIS18BP1, MKI67, MLXIPL, MMP12, MMP2, MMP8,
MNS1, MOCOS, MRPL18, MRPL23, MRPL38, MRPL4, MRPL41, MRPL57, MRPL58, MRPS26, MRTO4, MSANTD3, MT2A, MTA2, MTAP, MTFP1, MTHFD1, MTHFD1L, MTHFD2, MTMR4, MVP, MXRA7, MYBBP1A, MYBL1, MYBL2,
MYC, MYDGF, MYO19, NABP2, NACC1, NASP, NAT10, NCAPD3, NCAPG, NCAPG2, NCAPH, NCAPH2, NCKIPSD, NCLN, NCS1, NDC1, NDC80, NDN, NDUFAF4, NECTIN1, NEDD4, NEDD4L, NEDD9, NEFL, NELFB,
NEMP1, NES, NETO2, NFIB, NHERF1, NHERF2, NHSL1, NIBAN2, NIPA1, NLE1, NLRC5, NME1, NOC2L, NOL11, NOLC1, NOP56, NOTCH1, NPC1, NPR2, NPTX2, NR2C2AP, NR4A1, NR4A3, NRM, NSD2,
NSMCE4A, NT5C, NT5DC2, NUDT5, NUF2, NUP155, NUP188, NUP205, NUP58, NUP62, NUP85, NUP98, NUSAP1, OGFRL1, OLFM1, ORC6, OSBPL10, OSMR, P2RY1, P4HA1, PA2G4, PAAF1, PAPSS2, PAQR4, PARP2,
PATL1, PAWR, PBK, PCDHB11, PCID2, PCLAF, PCNA, PDCD11, PDCD2, PDCD5, PDCD6, PDE10A, PDE4B, PDIA4, PDK4, PDXP, PDZD2, PERP, PES1, PFKFB3, PFKFB4, PFKP, PFN1, PGAM4, PGAM5,
PHF19, PHLDA1, PHLDA2, PIEZO2, PIGW, PIMREG, PITPNC1, PKMYT1, PKN1, PKN3, PLAAT3, PLAUR, PLCB1, PLEKHO1, PLK1, PLK4, PLOD1, PLP2, PLPP4, PLSCR1, PM20D1, PMAIP1, PMP2, PNLDC1, PNLIPRP3,
POC1A, POC1B, POLD1, POLD2, POLD3, POLE, POLK, POLR1B, POLR1G, POLR3K, POP7, POTEF, POU3F2, PPAN-P2RY11, PPIF, PPM1G, PPP1R14B, PPP1R15A, PPP1R26, PPP4R1, PPP5C, PPY, PRC1, PRKAR1A, PRMT1,
PRMT5, PROSER1, PROSER2, PRPF38B, PRPF4, PRPF8, PRPSAP1, PRR11, PRRC2B, PSMB3, PSMC3, PSMC3IP, PSMC5, PSMD11, PSMD13, PSMD3, PSMD9, PSMG3, PSRC1, PTBP1, PTGS2, PTH2R, PUS7, PUSL1, PVR,
PXDC1, QSOX2, RAB33B, RAB35, RABGGTB, RACGAP1, RAD23A, RAD51, RAD51D, RAD54L, RAN, RANBP1, RANGAP1, RAP1GAP2, RAPH1, RASD2, RASEF, RASIP1, RASSF1, RASSF7, RAVER1, RB1, RBBP8, RBFA, RBM14-RBM4,
RBM17, RCAN1, RCC1, RCC2, RECQL4, REEP4, RELA, RELT, RER1, RETREG1, RFC2, RFC3, RFC4, RFC5, RFFL, RFLNB, RFWD3, RGMB, RGPD2, RMC1, RMI2, RNASEH2A, RNASEH2B, RNASET2, RNF182,
RNPS1, RPL23, RPP25, RPS3, RPS6KA2, RPSA, RRM1, RRM2, RRP8, RRP9, RRS1, RUVBL1, S100A6, SAAL1, SACK1D, SALL1, SAP30BP, SAPCD2, SART1, SDC3, SDF2L1, SEH1L, SEL1L3, SEMA3B, SEPHS1,
SEPTIN9, SERPINB8, SF3B2, SFMBT2, SGO1, SGO2, SH2B3, SH3PXD2B, SH3TC1, SH3TC2, SHCBP1, SHROOM2, SHTN1, SKA3, SLAIN1, SLAMF9, SLC16A3, SLC16A6, SLC1A5, SLC20A1, SLC25A15, SLC25A19, SLC2A1, SLC35C1, SLC35F2,
SLC38A12, SLC39A8, SLC43A3, SLC45A2, SLC45A3, SLC49A3, SLC4A2, SLC7A1, SLC7A11, SLCO3A1, SMARCD1, SMARCD2, SMC1A, SMC4, SMIM44, SNRPB, SNTB1, SNX24, SNX9, SOCS3, SOX2, SP140L, SPAG5, SPATA13, SPATS2L,
SPC24, SPC25, SPCS2, SPHK1, SPINDOC, SPOCK1, SPRED2, SPRY2, SPRY4, SRMS, SRP68, SRRT, SRSF2, SRXN1, SSH1, SSRP1, STC2, STEAP3, STIL, STK17B, STK32B, STX2, SUN2, SUPT6H, SUV39H1,
SYNCRIP, SYNGR2, SYNJ2, SYTL4, SYTL5, TAC4, TACC1, TACC3, TAF10, TAF4, TAGLN2, TARS1, TASOR2, TBC1D9, TCF19, TCHP, TCOF1, TCP1, TDP1, TDRD3, TEDC1, TENT4A, TENT5A, TEX10, TFDP1,
TGFB2, TGFBI, TGIF1, THAP12, THBD, THBS2, THOP1, TIMELESS, TIMM22, TIMP3, TIPIN, TK1, TLCD3A, TLCD4, TLE4, TM4SF1, TMC6, TMEM138, TMPO, TMTC4, TMX2, TMX3, TMX4, TNFRSF12A, TNFRSF19,
TNNC1, TOMM40, TOP2A, TOPBP1, TPM4, TPPP, TPX2, TRAF3IP2, TRIM28, TRIM65, TRIP13, TROAP, TRPS1, TRPV4, TSEN54, TSHZ3, TSR1, TTF2, TTK, TTYH3, TUBA1B, TUBA1C, TUBB, TUBB3, TUBB4B,
TUBB6, TUBG1, TUBGCP3, TUBGCP4, TXN2, TXNL4A, TYMS, U2AF2, UBALD2, UBASH3B, UBE2C, UBE2J2, UBE2S, UBE2T, UCK2, UCN2, UGT8, UHRF1, UNK, UPP1, UQCC3, USP36, USP6NL, UTP20, UVRAG,
VAV2, VDR, VEGFA, VOPP1, VPS72, WDR5, WDR62, WDR72, WDR74, WDR76, WDR77, WEE1, WIPF1, WIPI1, WNT9A, WSB2, XPOT, XRCC2, YWHAH, ZBED3, ZC3H13, ZC3HAV1, ZDHHC5, ZFP91, ZNF107,
ZNF598, ZWINT

Study: GSE213588
